Perturb_437_KO_HNRNPA2B1_SRP067568
Homo sapiens, Harmonizome dataset PerturbAtlas Signatures of Differentially Expressed Genes for Gene Perturbations

KO perturbation targeting HNRNPA2B1 in A549 cell line (Study accession: SRP067568) (PerturbAtlas)

Set type: gene perturbation
Association: gene-gene perturbation associations by differential expression of gene A following perturbation of gene B
Measurement: gene expression by RNA-seq

Increased expression (21):
CDC42SE1, ACSBG1, NRAP, RIMKLB, ATP6AP2, NUDT3, MRNIP, ALDH3A1, KIF1B, PLLP, PRSS54, ERMAP, STAU2, ETFBKMT, CLVS1, PDCD4, ELP2, DPP3, SPP1, SPATA31H1, MTCL1

Decreased expression (10):
SLC7A6OS, YPEL4, KIF7, LOC122455342, SLFNL1, KRT8, ADGRG5, TREH, HLCS, ADCY3
